Gene set: CPC001 VCAP 6H-lylamine hydrochloride-10.0
Species: Homo sapiens
Database: Enrichr library LINCS L1000 Chem Pert
Set type: genes differentially expressed after treatment with a drug or compound
Resource: https://clue.io/

Up-regulated or higher (50):
CDHR1, ASRGL1, DICER1, MSH6, CHRDL1, COL1A1, ERLIN1, CACYBP, CIZ1, BATF, CHMP2B, SLC27A3, CLTA, LOXL1, BAX, GMNN, ABL1, EPPK1, CRISP1, CYP3A43, TRIM13, CFAP45, JUN, DNAJC9, IL22RA1,
CBFA2T2, CA12, INHBE, RBM15B, DLGAP1, ARHGAP28, SPP1, CLPX, NAXD, NOTCH1, CDS2, GNB5, CDC20, NIPSNAP1, FBXO9, DSG2, GRID2, RPL39L, PTGER4, CRK, ADH5, EP400, APOE, DUSP26, GPR12

Down-regulated or lower (5):
- ABHD2 (abhydrolase domain containing 2, acylglycerol lipase)
- IDS (iduronate 2-sulfatase)
- CTRB2 (chymotrypsinogen B2)
- ANAPC5 (anaphase promoting complex subunit 5)
- ICAM3 (intercellular adhesion molecule 3)
